Gene set: Bigsaas
Species: Homo sapiens
Database: Enrichr library LINCS L1000 Chem Pert Consensus Sigs
Set type: genes differentially expressed after treatment with a drug or compound
Resource: https://maayanlab.cloud/sigcom-lincs/#/Download

Up-regulated or higher (249):
PLK1 ADO ADAMTS1 SLC10A3 NR4A1 LAMB1 VPS37B ANXA3 TPSB2 CYBA ZCCHC24 SORBS3 PMP22 CCN1 RHOBTB3 C7 SERPINB2 SNRPB LGALS1 GGT1 AGTPBP1 CLEC2B FST ITK DLD
TGFBR2 LGALS3BP EAPP HSPB8 FGFR4 CYP4B1 NUP85 SELENOW FOSB ITM2A GRPEL1 DUSP5 SFTPC RAB20 IFITM2 HBD MTUS1 ISG20L2 NCAM1 FLRT3 ZIC1 KCNJ16 ASNS SACS IL32
KIF13B VSIG4 MS4A6A QDPR TUBA4A TGFBI NKG7 S100A12 IKZF1 PDLIM4 ADAM10 CEACAM8 SMAD7 BEX4 PRF1 PRG2 PVALB IGLL1 CRYAB KLRB1 FLNA NETO2 ACAT1 SLC25A3 CDA
ARPC1A DEFB1 IFITM1 RNASE1 AREG FABP1 CDR2L GPC3 TSPAN8 IDH2 PCNA TAGLN LAP3 PLD3 TSPAN1 SLC38A1 RRAD SLCO2B1 KRT19 MCAM PLTP ODC1 MAN2A1 EIF1AY LBH
GZMK CADM1 CES1 CDH6 ZYX SRPX PRDX2 CBS CCNI ARRB2 DLC1 VWA5A ERCC1 SLA STUB1 SDC4 DYNLT1 SEMA3B CD8A CAMK2N1 STOM CST7 FYCO1 FEZ1 AGR2
IL7R CASP3 TNFAIP1 GPX3 ABCA8 SPOCK2 IL13RA2 CHMP6 IGFBP4 CITED2 GNLY SLC43A3 VTCN1 INPP5A SLC25A5 NXN PTGER4 CELF2 TSPAN13 TENT5A GZMA SFTPD ASL TBC1D16 ALDH1A3
SGCB HSPA8 ADH1B COL6A2 CD163 DHRS2 CLC TRIP6 WDR37 COL9A3 GNAS ASS1 PLBD1 TNFSF10 BIN1 AK1 C1QB SERPINA3 C1R RELN PABPC4 ADA2 JPT1 PF4 NINJ1
LTF S100A9 FAM107A S100A8 MXRA7 LIMCH1 NR1H2 SCGB1A1 CD7 GATM PRNP DDX3Y ALOX5AP TCP11L1 SOWAHC IFITM3 AXL LAPTM4B MYH11 KIF21B BTBD3 ADIRF KDM5D GZMH C1QA
NR4A2 MGAM VWF HLA-DPB1 KLF13 CST3 RUNX3 SPHK1 TPSAB1 CCL5 CRK PRKCH SLC3A1 PON3 OLFML3 MEX3C SNAP25 MPO DEFA4 RBPMS CACNA2D2 TGFBR3 GPRC5C MT1E AURKAIP1
GPR65 CD48 CD93 RPS4Y1 MGP MS4A3 RAF1 SLC27A2 GALNT14 TCIM WTAP RPS6KA5 RBP1 KLHL21 TCN1 JAM3 RELB ME2 TNC SMCHD1 AKR1C2 CEP57 IFNG LAMP5

Down-regulated or lower (249):
TMEM131, ADAM12, DOK5, CDK14, TFF3, DNAJC7, SLC38A6, CCDC86, PTX3, PPFIBP1, SOX17, DMXL2, GNAI1, PDGFRL, CALML5, PDGFD, ZNF611, DPYSL2, PLOD2, BCL2A1, TF, CEACAM5, NUSAP1, RND3, AQP9,
PCP4, RIMBP2, PODXL, NCK1, HACD2, ROBO1, MEAF6, WIF1, AMIGO2, GPRC5B, METTL5, PERP, TRMT2B, BHLHE41, CKS2, TPM2, KRT14, TARBP1, MAP2K6, TRIM29, SLC2A5, TNFAIP6, EIF5, SKAP2, MYCL,
SRRM2, RCBTB1, ENOPH1, TMEM223, PPL, S100A7, GSDMB, FKBP4, SLC35E3, MAP4K3, IL7, CXCL13, PCCA, MEF2C, PEA15, MS4A1, SIRT3, TCF7L2, FABP4, SULT1C2, MRTFB, NEK2, HIBCH, CHST15, DNAJB6,
CLIC2, ALDH5A1, ZDHHC11, PCK1, KLF5, PRKCB, PLSCR4, PRSS21, GSAP, CSTB, ORAI3, SELE, GJA1, ANXA10, NTS, MREG, ARG2, SCUBE2, GULP1, ARHGEF4, LOX, PUF60, SSB, SERPINB5, GDF15,
CHI3L1, CRABP2, SCN3A, TPD52, CD200, CXCL14, NPDC1, PDK4, CHN1, LOXL2, SFN, ATP8B1, TOX, SPOCK1, MMP12, GRB7, KRT81, SDC1, PCOLCE2, COG7, TMEM158, ADM, MTX2, FKBP3, ZNF160,
MYBL1, DCSTAMP, CALML3, SLC16A1, PLEKHA5, SCD5, TYR, TRAPPC3, STON1, ITGAE, HILPDA, GPM6B, DYNC1I1, GABARAPL2, GOLGA8A, LRP4, DIO2, NCF2, HLA-DOB, GSTP1, HNMT, MCOLN3, ARHGAP32, TRAF5, HEY1,
HAT1, FBN2, MSX1, SPRR1B, BCL11A, MAGOH, ADAT1, ZNF586, POSTN, SWAP70, ITGB1BP1, STEAP1, TLR4, IKBKE, CD36, SAP30, TRIT1, RGS4, CD52, PLEK2, TYRP1, KRT1, DLK1, MBOAT7, PHLDA1,
ZNF721, DPYD, CXCL2, PKP1, FBXW12, GYG2, ARL6IP1, TOM1L1, FAP, WDTC1, RRAGD, COTL1, KRT23, PAPSS2, SPINT2, KLK10, PLCG2, CAPN2, ZNF652, XRCC2, COQ8A, EREG, ASAP2, CAV2, ABCA5,
SPINK5, ATP6V1D, CYP1B1, NNMT, FZD10, CDH1, ANKRD28, FRZB, RAB29, TCF7, ABHD6, KCNN4, COL11A1, PI3, DIPK1A, MME, MAP7, NPIPB3, DSP, ARL4A, ITGAM, EIF1AX, OAS1, TNS3, SHTN1,
ZDHHC17, MYBPC1, IARS2, E2F5, SMC1A, NMI, MCTP1, SEMA6A, IDE, ACYP1, PYCARD, PRRX1, MSMB, PLAGL1, HGSNAT, SLC25A12, SYT17, VEGFA, SULF1, FADS2, CXCL3, NTRK2, NDFIP1, PTPRE
